# 2D 3D Quiescent Stellate GSE93313 1

Organism: Mus musculus
Source: Enrichr library RNAseq Automatic GEO Signatures Mouse
Set type: genes differentially expressed between conditions of a GEO RNA-seq study

Up-regulated or higher (250):
a Acat3 Acod1 Acsl4 Acvr1b Adamts4 Adipor2 Adra2a Aicda Aim2 Ak4 Akap11 Aldoc Alkbh5 Ambp Angpt1 Angptl4 Ankrd34a Ankrd37 Antxr1 Apold1 Areg Arg2 Arl15 Arl4a
Atp8b4 Atxn7 Bhlhe40 Bmal1 Bmpr2 Bnip3 Btg3 Calcrl Camp Ccdc71l Ccl20 Cd55 Cd74 Cd93 Cemip2 Cenpq Chst11 Ciart Clybl Coxfa4l2 Cpeb2 Cpm Cpne8 Crem Crispld1
Crispld2 Csf3 Csrnp1 Ctsc Ctxnd1 Cxcl1 Cxcl2 D16Ertd472e Ddit4 Dgat2 Dnmt3l Dok5 Dpy19l1 Dusp6 Ell2 Elmod2 Epn2 Ereg Ero1a Etv6 Ext1 Fabp4 Fam110c Fam162a Fbxl5
Fgf7 Fos Fosb Fosl2 Garem2 Gbe1 Gcnt2 Rgs16 Gdnf Gfpt2 Gja1 Glrx Gm14226 Gm15280 Gm16867 Gnptab Gopc Gpr84 H2-T11-ps Hapln4 Has1 Has2 Hccs Hif1a Hipk1
Hipk2 Hk2 Hp Hsbp1l1 Hsd17b7 Ibtk Ier3 Ifnar1 Ifnar2 Ifngr2 Il10rb Il11 Il1a Il21 Il6 Ino80c Insig1 Ipmk Isl1 Ism1 Itgb8 Junb Kcnj15 Kcnk10 Kdm5d
Lcn2 Lif Lmcd1 Lmo4 Lrrc8d Map2k1 Map2k6 Mctp2 Mgarp Mpp2 Mtf2 Nab1 Nbea Ncapg2 Nek6 Nfkb1 Nfyb Nherf1 Nos2 Nr4a1 P4ha2 Parp8 Pcyt2 Pde4b Pdk1
Pdpn Pdzd2 Pgm2 Pi15 Pi4k2b Pla2g4a Ppp1r15a Ppp1r3b Prdm1 Prkch Procr Prrx1 Psmd10 Ptch1 Ptgs2 Ptpn2 Pygl Rab11fip1 Rab32 Rad18 Ramp3 Rbm24 Rdh10 Rel Repin1
Rftn1 Rgs2 Rgs7bp Riok3 Rlf Rnf149 RP24-560O24.2 Rsbn1 S100a8 Saa1 Samd8 Sdc1 Sema6b Sestd1 Aig1 Spp1 Siglec1 Slc11a2 Slc16a1 Slc16a3 Slc22a23 Slc25a16 Slc25a37 Slc2a1 Slc39a14
Slc39a4 Smim13 Smim3 Sobp Sod2 Spink5 Spink6 Spred3 Sprr2e Spry3 Spsb1 Spty2d1 Stc1 Stc2 Steap1 Stk24 Stom Syt7 Tac1 Tafa2 Tank Tent5a Tgfb1 Tiam1 Tnc
Tnfrsf21 Tnfrsf9 Tnfsf11 Tnfsf9 Tob1 Traf3ip2 Trdc Trpc3 Tsku Tspan11 Ttc39c Ttll7 Tuba8 U90926 Ubald2 Ucp2 Unc93a Vegfa Vhl Vmp1 Zc3h12a Zc3h12c Zfp281 Zfp618 Zfp862-ps

Down-regulated or lower (250):
1110002E22Rik, 2900026A02Rik, 9930012K11Rik, Abcg2, AC152063.15, Acta2, Acy1, Adamts5, Adcy1, Adk, Adra1d, Adrb1, Afap1, Ahdc1, Ahnak, Ahnak2, Ak5, Akap12, Aldh5a1, Amot, Ano1, Anxa1, Anxa3, Apcdd1, Arhgap10,
Arhgef9, Arl4d, Asap1, Bach2, Baiap2, Bcl2, Bex3, Camk1d, Camk2d, Capn2, Cav1, Cavin1, Cavin2, Cavin3, Ccdc102a, Ccdc80, Ccnd1, Cd248, Cd24a, Cd276, Cd59a, Cdh11, Clstn1, Cnn2, Col4a5,
Cpe, Cpne2, Crim1, Ctnnal1, Ctnnbip1, Ctnnd1, Daam1, Dip2b, Dipk1b, Dixdc1, Dlc1, Dlk1, Dnmbp, Dock9, Dpysl3, Dtna, Dusp3, Dusp4, Eef2k, Ei24, Emid1, Epb41l4a, Esr1, Eya1, Eya4,
F2r, Fam110b, Fam171b, Fance, Fbln5, Fbxo21, Fhl1, Fhl2, Fjx1, Flnc, Fn1, Focad, Ftl1, Ghr, GM9747, Gpam, Greb1l, Gsta4, Gtf2i, Gyg1, Habp4, Hacd4, Hcfc1r1, Hic1, Hint2,
Htra1, Idh2, Ids, Igf1r, Ikzf2, Il17d, Il17rd, Irs1, Jcad, Kcnab1, Klhl13, Lactb, Lama2, Lfng, Lmod1, Lrrc7, Lrrc75a, Lrrk1, Lurap1l, Macroh2a2, Magi3, Map3k7cl, Mapk8ip1, Mccc2, Med16,
Mertk, Met, Mgat4b, Mid2, Mllt3, Mn1, Mras, Mrtfa, Msrb3, Mtch1, Mvb12b, Mxra7, Myl9, Myo5b, Nfix, Ngef, Nherf2, Nhsl1, Nicol1, Nln, Nnt, Npr3, Nrep, Nrp1, Nudt16l1,
Osbpl5, Osbpl6, Osr1, Oxct1, P2rx5, Pacs2, Pafah2, Pakap, Pard6g, Pccb, Pcdh18, Pde8b, Pdlim2, Pepd, Phlda3, Phldb2, Pitpnm2, Pitx2, Plau, Plcg1, Plcxd2, Plxna2, Plxna3, Pparg, Prkag2,
Prkci, Prr5l, Prss23, Prune2, Ptpn14, Ptprq, Qdpr, Rab11fip3, Rasa4, Rcan3, Rnpep, Rras2, Rspo2, Rsu1, S100a10, Samhd1, Sbf2, Scrn1, Septin11, Septin8, Sertad4, Sh2b3, Sh3glb2, Sh3rf3, Shb,
Shisa4, Siglecg, Slc1a6, Slc9a5, Snx30, Socs5, Sorbs1, Spart, Speg, Srgap1, Stard13, Synpo2, Syt12, Sytl2, Tagln, Tars3, Tcaf2, Tcf7l1, Telo2, Tent5b, Tgfb1i1, Tgfb3, Tiam2, Timp3, Tinagl1,
Tle5, Tln2, Tmcc3, Tmeff1, Tmem150a, Tpm1, Tpm2, Trim16, Trim2, Trio, Tspan9, Tspyl4, Ttc28, Ttc3, Tubb2a, Utrn, Vat1, Vcl, Vgll3, Wdr6, Zbtb47, Zfhx3, Zfp36l2, Zfp512b, Zfp704

Study: GSE93313
